Organism: Homo sapiens
Source: Harmonizome dataset Carcinogenome Chemical Perturbation Carcinogenicity Signatures
Set type: small molecule perturbation
Association: gene-small molecule perturbation associations by differential expression of gene following small molecule perturbation
Measurement: gene expression by L1000 assay

Increased expression (930):
DHX29, DYRK3, EGF, ETV1, HOXA10, KIT, PRKCD, EML3, MYLK, P4HA2, CXCL2, GFOD1, CSK, DENND2D, GHR, LOXL1, UBQLN2, E2F2, BACE2, TLR4, CAPN1, GLI2, TERT, SPTLC2, TREM1,
MAP7, CYP2R1, RAC2, PARP2, SSX1, PIP4K2B, ARL4C, PPP1R13B, SOX2, TEF, SGCB, TIAM1, HIC1, F2RL2, SOX14, PCDHGA1, MAGEC3, SQOR, BARX1, ASCL2, ATP8B3, CPAP, H1-5, CATSPERB, FSCN2,
WNT3, SCRT1, MUC1, NFATC4, NOX3, NEIL1, UCP1, PITPNM3, HOXB8, PER2, ADGRE5, SHOX, LOC100652777, NTN1, TSSK1B, PRKN, IRGC, ZNF480, IL12B, H2BC14, RPA4, ASB4, PRSS12, SCN2A, OR2F2,
TFEB, DGKB, GSC2, SNTG2, HLA-DMA, TSBP1, ZNF549, CLDN8, CRYZL1, NEUROG2, PRRX1, FOXD2, CSN1S1, SIRT3, ABI3BP, ADRA1B, NPBWR2, PLA2R1, GNRH1, ASIC3, OR10H2, GPR68, SCRN3, USP27X, NPVF,
PHF14, TAS2R3, CCT8L2, PSME2, EPHA5, H2BC17, HOXA11, BEGAIN, MTNR1A, NTN3, MICAL3, CAPN5, DRD1, GRIK4, CEP192, KCNV2, OMP, GRIN2D, SLC12A1, HTR3B, ARPP21, KCNK7, HCRT, HCRTR1, KCNJ1,
EFNA2, GNAT3, SIRT4, ELL3, IFNA1, BRDT, CRYBA1, GUCY2C, TLL2, KCNAB3, SOCS2, BMP15, FOXE3, ADRA2A, LRRC31, AANAT, DNMT3L, MLNR, CEBPZ, RYR2, ZDHHC13, GHRH, P2RY4, LRIT1, TNFSF11,
IL12A, XCR1, FN3K, SSTR4, FEZF2, CNTNAP2, KCNA2, MGAM2, IMPG1, CFAP68, CMA1, ZNF471, FAAP20, IFNA8, ATXN3L, MTMR10, TDRKH, GPR88, IL26, TAPT1, USH2A, CNKSR2, CDY1, CATSPERG, RIMBP2,
FGF8, NPY2R, PSORS1C1, FLRT1, SOX1, FOXD3, RXFP3, PLCH1, GALR2, HOXA2, COL11A1, MAGIX, GP6, PF4V1, MTMR7, OR2J3, JADE2, ZNF225, PAPOLB, ZNF613, CASS4, CWC25, ANO1, PCDHB1, SCPEP1,
FARP2, CDC45, VPS53, GPATCH8, MSH4, LINC02854, TMEM80, H2BC6, GABRQ, MSRA, TRHR, OR2J2, SHC1, AP4E1, TSGA10, NRDE2, ZNF132, TLX2, S1PR5, KCNK13, LRRC3, TEX12, TFAP2B, RGS7, ZNF460,
ZBTB33, RRP8, TPO, CNGB1, DAZ2, ZNF407, MLLT1, SH2D3C, GIPR, IL13RA2, GABRA2, GYS2, PLSCR2, GRIA4, CCDC81, ZXDA, RSAD1, CELA2B, ZFP2, RGS4, GCM2, CDH20, CASR, HAND2, RFPL1,
ACOXL, GLRA3, HOXA10-HOXA9, KISS1, TAS2R13, CCNK, PTGDR, NKX2-1, NAV3, PEDS1, FBXO24, SLC22A1, SZT2, TRPC5, PDE6C, CCR8, VPREB1, FAM163A, GRTP1, MS4A1, SOX21, KCNH1, SHH, PPIAL4H, NPY4R2,
DRD3, H2AP, OVOL3, PSD3, PBOV1, HOXA6, SLC5A6, MPIG6B, RAB3B, SPO11, FOXN1, TSSK2, BPY2B, RAD21L1, CFTR, SHOX2, MIS18BP1, RPS6KA1, SMPDL3B, TMC5, PCDHGA9, OR1A2, MELTF, GPR25, DDX4,
H1-4, LATS1, LMO7, DCAF13, PIM2, PRDM16, ITGB8, RBMXL2, SPICE1, FPGT-TNNI3K, OR11A1, SLC46A3, STMN4, FOXL1, SLC6A2, JPH3, SVEP1, DGKE, RBMS3, FOXB1, PRDM5, TLX3, FBXL8, MORC1, UCN,
ABCD2, SYNE1, SLC2A4, CYLC2, CTAGE1, CEP290, SYT1, TP53AIP1, MPZL1, GPR32, ZNF749, CHRNB4, TRPC6, APOL5, CREB3L1, ZBTB6, ZNG1A, ETNPPL, STXBP1, GPR50, TMEM223, CDON, ACSM1, SPOCK3, RORB,
GSPT2, ZNF81, IFT140, MCHR1, ENPP2, LRRTM4, PLEKHH3, CD81, CABP1, ZNF214, CAPN11, GPHN, CD79B, B3GALT2, RAD51B, HS3ST3B1, ARID4B, LDHAL6B, HECTD4, MYO3A, OR7A10, CLDN14, POU3F3, GP5, DRC11,
FAM135A, SLC25A31, FSHR, TNN, VHL, CD320, ZNF80, FKRP, HTR1A, OPRM1, KIFBP, RBMY1J, KITLG, DMAP1, ANKS1B, SOCS1, TEX15, ZNF780B, ANP32D, CYSLTR1, ADRA1A, GPR85, ZNF614, BTNL2, ZBTB48,
IFNGR2, TTC22, RLBP1, SLC2A11, ZDHHC6, LBX1, CA3, ELOA2, POU1F1, PRKCE, OR7A17, QPCTL, PHOX2A, SLC18A1, TLR3, NEUROG3, SLC15A2, TBX10, H4C7, INS, ZNF674, LRRC8E, CCP110, KRTAP9-9, AIRE,
OR10C1, PIK3C2G, OTUD7B, UBA1, B3GALT1, PPARGC1B, ZNF391, MDM4, AFF3, SPACA1, SLC6A16, PNLIPRP2, CHRNA6, P2RX3, PCDH11X, PPARA, TNP2, AKAP3, ZP2, NACA2, PLA2G2F, LRRC2, CALY, GZMM, MAGEB3,
SSTR1, NRG2, PAX9, GJA9, TAS2R7, OLFML1, PADI4, CCDC144A, BMP10, GUCY2D, TRPC7, RNF146, SEL1L3, GPR176, DIPK1A, WNT4, STMN2, TRIM46, RFX3, NFKB2, SLC30A4, TACR3, LGALS13, PPEF2, CRHR2,
GPR135, TRAP1, INSL6, GTF2IRD2B, PRRG4, ASCL1, TRIM68, RBM41, BTBD8, TPSD1, OR1D4, CD19, ST3GAL4, NPHP1, SLC5A4, URB1, TERF2, HOXD12, CCNF, PDE6H, GAD2, ANK2, RCVRN, KRTAP1-3, KRTAP2-3,
POM121L2, CCKAR, PACC1, IL10, COQ8B, CHRNA5, SCN9A, LALBA, CPAMD8, POU4F3, SIM1, TGFB3, SIGLEC8, FOXG1, PRDM9, PTTG2, MC3R, CYP39A1, LCOR, MS4A2, GPR22, PTGIS, CBR1, HOXB9, CCDC40,
MYB, MROH9, EPB41, ZNF157, NSUN7, CYP11A1, OR1E1, NR2E1, SCN7A, SPINT4, LFNG, TULP2, CLCNKA, ATP2B3, RHBDL1, CTSG, DNM3, COL17A1, ZBTB3, MAPK11, RAB40A, GATA1, MYT1L, CALCA, OR3A1,
FUT6, NAALAD2, ZNF804A, ZNF585B, POLM, OR3A2, GCG, ZNF234, UNC93A, CRYBA2, IL22RA1, MCF2L2, DOK7, FZD5, ETV3, PTRH2, GNAI1, P2RY14, ZNF442, CPA1, ENO1, RAB27B, AGBL3, AKAP5, UNC5C,
DBH, TNIP3, SMAGP, GRID2, OR2W1, FAT2, KNL1, TBC1D17, ZNF692, TRIM49B, TMEM156, STMN3, DOP1A, STK17B, ZNF221, ZNF711, IFT74, ZNF343, DRD4, KIFAP3, MICAL1, BIRC2, TIMM17B, PKD2L2, CDC42EP2,
SLC26A3, CELA2A, NPTN, NDUFAF7, PCDHGA11, PAX4, ST8SIA2, KRT85, DDC, POLR1F, SLC25A30, KCNQ3, TRAM2, MTRF1L, IFNW1, METTL16, GTPBP10, HIBCH, TOP3B, RETREG1, PIWIL1, ZNF257, KCNQ4, ZNF254, GABRA1,
DIO3, ZFY, SCG2, S1PR2, IFNA2, DIAPH2, SPATA1, LTB4R, DDX6, EIF5A2, LAMB4, PARP1, ITGA2B, IFT54, NTRK1, BMP3, TWIST1, CPED1, PLCB3, ADAMTS1, IKZF1, H2BC3, AGBL2, DPF2, OR7C1,
DPP6, BTN1A1, ZNF287, RNF43, ALOX12, LOC128966586, CHRNB1, SCN3A, SLC18A2, UBQLN3, IKBKB, GRK1, TDRD1, ABCC9, KCNJ10, GDAP1, GPR132, EMX1, SYNGR4, PRSS3, BRSK2, BEST2, CCDC33, FFAR3, CYP7A1,
IL9, BRINP3, UGT2B10, DMTF1, OR1G1, JPH2, PCCA, PAX8, FUT9, OPN1SW, ACOT7, AIPL1, RESF1, CRB1, ACSM3, HID1, ZNF675, FGF5, MPL, FKTN, LPXN, LRRC19, SLC5A3, CXXC4, EDA,
DYNC1I1, PGAM4, DLX4, SPATA20, LGALS12, CTBP2, KLK15, EGFR, ACHE, CPZ, B3GALT5, NCR1, B4GAT1, AMELX, IFNA5, FOLR3, HMHB1, SCN8A, ADGB, TAF2, SEMG2, ZNF174, TREH, PIK3R5, ADRA1D,
LIM2, ST6GALNAC2, GLRA1, ZNF195, IZUMO4, GABRG3, ZNF263, TRIM23, ADCY10, LOC100996750, DGKI, ADARB2, TYRO3, GUCA1B, TRPC3, LGSN, HABP2, CFAP43, ATP1A3, HESX1, ATAD5, SUV39H2, KBTBD11, DDR2, SLC9A3,
NPY, NRXN2, ANTXR1, RAVER2, DNASE1, PDE12, PAQR5, CDH11, CDKL1, FIRRM, SLC24A4, HSD3B1, KIF24, KDM6A, NOX1, CNGA3, CMKLR2, IL36R, RFX4, FAM13C, GPR39, NTSR1, APP, CHKA, KRT12,
PTPRN2, CCDC121, SLITRK5, SPIN2A, RACGAP1, SEMA7A, SRC, TIGD6, ASMT, MAB21L1, ZBTB7C, CTF1, TAC4, ANO3, ADAMTS20, CDK5R1, AOC2, TSPAN2, ULBP1, MC4R, SATB2, TRIM66, HES2, GLYAT, TCIRG1,
RNF32, ECEL1, LIG4, CC2D1A, EHF, KERA, MED24, GALNT8, ZNF280D, FSTL1, ST7L, MAG, PHB1, TAF13, SLC75A1, PNLIPRP1, CYP26A1, BCL2L10, GPR6, FOXA2, KCNE1, RDH8, OFD1, FGF6, GTF3C5,
MYH1, PRKG1, AMOT, ABCB4, STK25, LIF, ANKRD7, TEP1, DAZL, TUB, WNT1, CHRM5, ADAM18, MBIP, PUM1, RDH16, KRT32, RIC3, CDADC1, BMP8B, DIAPH3, USP5, ATXN7L1, RRH, FOXN2,
WDR47, RFPL2, TRMT9B, UGT2A1, KLHL20, GEMIN8, LOC124903372, ARHGAP6, PCDHA2, NEU2, COL8A1, SIPA1, MTNAP1, PIGZ, KCNE4, PRSS50, ZNF440, TGM5, ANKRD12, LEFTY1, POU6F2, TEC, SCYL3, CAMK1G, SMG1,
ITGB3, PPP1R14D, RBPJL, KLF8, OR2B2, TNFRSF11B, ZFP37, CFAP46, NEO1, A4GNT, CDH9, FETUB, HTR1B, H3-4, MC2R, OBSCN, KCNN2, SEMA3D, GPR173, STIP1, RGL4, PTPRS, ZNF45, NBEAL2, HTR2C,
SBF1, MCPH1, CDK2, CREG1, ZNF227, AVPR1A, BTC, SOSTDC1, PDE6A, NR5A2, CCDC177, TLL1, IL3, RTN3, AIG1, LUM, CLEC16A, ACTL7A, MROH7, CAMK4, ZXDB, MFN2, ASIC2, GPR75, CARD14,
KLRF1, P2RX2, LRRTM2, OAZ3, TYRP1

Decreased expression (160):
ZW10, ENOPH1, PRCP, C5, TIMM9, NGRN, RALA, GTPBP8, POLR2I, KDM3A, HAT1, MRPS16, THAP11, PLK1, BMP4, NUP93, TNFRSF21, GRWD1, LAP3, PPP2R5E, CNDP2, TES, TCTN1, TARBP1, SCAND1,
CCNB2, EIF5, PCK2, TM9SF2, OXA1L, HMGCS1, FBXO7, COG2, FIS1, ACAA1, PCNA, DNAJC15, MAPK13, MOK, COX17, SF3B5, CCNH, GNAS, AP1G1, CMC2, EMC8, RBKS, FDX1, ACLY, NRIP1,
MRPL37, AGL, CRTC3, DHRS7, CHMP6, ATF4, LAGE3, TMEM208, PSME1, VPS28, YME1L1, MRPS15, UBE3C, MYBL2, CIAO2B, LSM6, EMC6, RTRAF, C2CD2, CSNK2B, RWDD1, PSENEN, PPP1R11, USP13, PGLS,
MCRS1, MRPL46, STAM, VPS11, XPNPEP1, GSTM2, CNIH1, HSD17B11, PSMD2, KDSR, CIRBP, TRAPPC4, DDX3Y, URM1, ELOVL2, CIB1, NDUFB5, RPS12, KLHL21, GMPPA, SERP1, POLR3E, TBCB, PTPRM, TRAK2,
DYNLT3, SEC13, SEC61B, UQCR10, FBXO17, CUTA, POLR2F, KARS1, SDHAF1, CCDC90B, UTP11, PROSER1, MICU1, NUP54, PCBP1, PSMB6, DNAJC9, TRAPPC3, ARL5A, TXNL4A, ASAP2, ABHD10, RNF5, NQO2, POLR2C,
MON1B, CENPA, MRPS22, GRPEL1, NHP2, ACYP2, CDCA3, GJA4, APRT, MACF1, APOB, TRAPPC2L, GSTK1, NDUFB6, COG7, EAPP, DENND10, COX7A2, TSKU, HINFP, ITGB1BP1, PNO1, LOC112694756, SDAD1, MGMT,
NDUFA3, KRT10, TZMP1, EIF4EBP2, RBM14-RBM4, COX6B1, BCAS3, PWP1, RPL36AL, IST1

Set: CRCGN011_HEPG2_24H:A09
picloram, technical grade 10.25 um perturbation at 24 h in HEPG2 (Carcinogenome)
